CPC007 PC3 6H-BRD-A47816767-10.0
Homo sapiens, Enrichr library LINCS L1000 Chem Pert

Set type: genes differentially expressed after treatment with a drug or compound
Resource: https://clue.io/

Up-regulated or higher (46):
- AP3D1 (adaptor related protein complex 3 subunit delta 1)
- AASS (aminoadipate-semialdehyde synthase)
- CILP (cartilage intermediate layer protein)
- ITSN1 (intersectin 1)
- MLN (motilin)
- IGHM (immunoglobulin heavy constant mu)
- RETREG2 (reticulophagy regulator family member 2)
- TM4SF1 (transmembrane 4 L six family member 1)
- IGFBP1 (insulin like growth factor binding protein 1)
- HTR5A (5-hydroxytryptamine receptor 5A)
- TCP11L1 (t-complex 11 like 1)
- NOP14-AS1 (NOP14 antisense RNA 1)
- BIRC2 (baculoviral IAP repeat containing 2)
- ADH5 (alcohol dehydrogenase 5 (class III), chi polypeptide)
- INPP5K (inositol polyphosphate-5-phosphatase K)
- TLCD3A (TLC domain containing 3A)
- MELK (maternal embryonic leucine zipper kinase)
- AKR1C3 (aldo-keto reductase family 1 member C3)
- ACTG1 (actin gamma 1)
- HMOX1 (heme oxygenase 1)
- HSPH1 (heat shock protein family H (Hsp110) member 1)
- AHCYL2 (adenosylhomocysteinase like 2)
- DCAF11 (DDB1 and CUL4 associated factor 11)
- GTF2H3 (general transcription factor IIH subunit 3)
- AIRIM (AFG2 interacting ribosome maturation factor)
- PTK2B (protein tyrosine kinase 2 beta)
- CMAS (cytidine monophosphate N-acetylneuraminic acid synthetase)
- CETN1 (centrin 1)
- FLJ42627 (uncharacterized LOC645644)
- TBXA2R (thromboxane A2 receptor)
- APC2 (APC regulator of Wnt signaling pathway 2)
- NKAPD1 (NKAP domain containing 1)
- BTD (biotinidase)
- FASTKD5 (FASTK mitochondrial RNA regulator 5)
- GRN (granulin precursor)
- DAPK2 (death associated protein kinase 2)
- EIF3M (eukaryotic translation initiation factor 3 subunit M)
- APOE (apolipoprotein E)
- NOSIP (nitric oxide synthase interacting protein)
- ANO10 (anoctamin 10)
- ERAL1 (Era like 12S mitochondrial rRNA chaperone 1)
- AKT1 (AKT serine/threonine kinase 1)
- DPP3 (dipeptidyl peptidase 3)
- ITGB3BP (integrin subunit beta 3 binding protein)
- CNOT4 (CCR4-NOT transcription complex subunit 4)
- CRY2 (cryptochrome circadian regulator 2)

Down-regulated or lower (31):
- AAGAB (alpha and gamma adaptin binding protein)
- AKR1C1 (aldo-keto reductase family 1 member C1)
- AQP1 (aquaporin 1 (Colton blood group))
- ASB1 (ankyrin repeat and SOCS box containing 1)
- ASMT (acetylserotonin O-methyltransferase)
- ATP6V1E1 (ATPase H+ transporting V1 subunit E1)
- BAHCC1 (BAH domain and coiled-coil containing 1)
- BHLHE40 (basic helix-loop-helix family member e40)
- CAPNS1 (calpain small subunit 1)
- CHIC2 (cysteine rich hydrophobic domain 2)
- CLCN7 (Cl-/H+ antiporter 7)
- CRB1 (crumbs cell polarity complex component 1)
- DAXX (death domain associated protein)
- DDR2 (discoidin domain receptor tyrosine kinase 2)
- DICER1 (dicer 1, ribonuclease III)
- DOCK9 (dedicator of cytokinesis 9)
- EGFR (epidermal growth factor receptor)
- EIF1AX (eukaryotic translation initiation factor 1A X-linked)
- GREM2 (gremlin 2, DAN family BMP antagonist)
- ITGB5 (integrin subunit beta 5)
- LINC01565 (long independently transcribed non-coding RNA 1565)
- LPGAT1 (lysophosphatidylglycerol acyltransferase 1)
- MAPKAPK2 (MAPK activated protein kinase 2)
- MYL9 (myosin light chain 9)
- NGRN (neugrin, neurite outgrowth associated)
- OXCT1 (3-oxoacid CoA-transferase 1)
- PHKB (phosphorylase kinase regulatory subunit beta)
- RECK (reversion inducing cysteine rich protein with kazal motifs)
- RMC1 (regulator of MON1-CCZ1)
- STAT5B (signal transducer and activator of transcription 5B)
- ZC2HC1C (zinc finger C2HC-type containing 1C)
